CPC004 HA1E 24H-prednisolone hemisuccinate-10.0
Homo sapiens, Enrichr library LINCS L1000 Chem Pert

Set type: genes differentially expressed after treatment with a drug or compound
Resource: https://clue.io/

Up-regulated or higher (31):
ABCC6 ABCD3 ADH5 ADRA2A ALDH6A1 AP3B1 ARID5B ASGR2 BTBD2 C19orf53 CIB2 CNOT4 COPZ2 CREBBP DGCR6L DLEC1 DUOX2 DYRK1B EPB41L1 EPS15 EPS8L2 GOLPH3 HBS1L NFIL3 NOP14-AS1
PARP2 PTPRJ SLC5A6 SMYD3 TLE1 TRIM13

Down-regulated or lower (52):
PRLH, APEH, CHAC1, ZNF84, ZNF93, POLR1HASP, KHDRBS3, NPEPL1, ASAP2, ADAMTS8, IMPG1, KAT7, PPP1R14B, ZRSR2, HUNK, ESR1, ZNF839, PGAM1, ARFGAP1, NPM1, HUS1, KIF17, ACVR1B, ACTL7A, ZNRF4,
PRY, AKR1A1, CACNA1I, ZNHIT1, REEP4, ATP6V1D, DKK3, ENPP1, HOMER2, DR1, ITCH, HAVCR1, LEPR, KDR, ASMT, ZPBP, CDC14B, PDPK1, BEX4, KLF9, CHCHD7, MYO1F, CDX1, HDC, NR3C1,
ZP2, HTR3A
